# NVP-BHG712_NCI-H661

Organism: Homo sapiens
Source: Harmonizome dataset Tahoe Therapeutics Tahoe 100M Perturbation Atlas
Set type: drug perturbation
Association: gene-drug perturbation associations by differential expression of gene following drug perturbation
Measurement: gene expression by RNA-seq

NVP-BHG712 perturbation in NCI-H661 cell line (Tahoe Therapeutics)

Increased expression (100):
HDAC9, CDH6, COL5A2, NTM, EEF2, COL11A1, TSC22D2, ZNF292, TENM3, ADGRV1, ENAH, PRTG, RBM20, CDH10, UACA, LOC112694756, NFAT5, STAG2, PPP1R12A, HNRNPA1, FNDC3B, ANK2, DST, DDAH1, SEMA3C,
PEG10, RASAL2, RERE, TRPS1, MED13L, ARID1B, RAPGEF2, PUM1, SRRM2, PPP4R1, HSP90AB1, PARD3B, EIF4G2, DYRK1A, PRRC2C, APLP2, HSPD1, LAMC1, CITED2, EEF1A1, RPS4X, PHIP, FAT1, ZFAND3, YBX1,
PDGFC, RPL3, NHSL1, PHLPP1, SHROOM3, GPC4, CDH19, TJP1, MAML2, ELF2, BMPR2, HIVEP2, USP25, PGAP1, TRIO, CSNK1A1, ENO1, PCDH18, RPS3, SLIT2, HS3ST5, ID3, SFPQ, ZNF608, MEF2C,
SERTAD2, ACTG1, HNRNPU, RPL30, CNOT1, ZEB2, ITSN2, PPP3CA, MTF2, XPO1, TENM2, DDIT4, HECTD4, PLPP1, EPB41L2, PFN1, ADGRL3, POTEF, OSBPL10, GPBP1, NCOA2, RICTOR, HNRNPH1, CLTC, ANXA1

Decreased expression (100):
PTMA, HSPA5, VIM, TPT1, GAPDH, RPS16, SPAG9, RPL35A, MDK, RPS24, B2M, H1-0, HSP90B1, SLC5A3, RPS21, AHNAK, ARL6IP1, COL3A1, ISG15, RPS25, ZC3HAV1, S100A10, ANKRD12, FNDC3A, WSB1,
ZBTB20, RPL11, RPL19, RSL1D1, GALNTL6, MORF4L2, EIF1, ARFGEF2, RPL34, RPL31, SRP72, HMGB1, CCDC138, ERC2, KHDRBS1, RPL28, NAMPT, RPL38, UBE2B, CALM2, EMP1, CTNNA3, RALGAPA1, CERT1, MRPS6,
AKAP12, CTNNA2, ST13, ARID4B, TAX1BP1, KIAA1958, DLG1, NAP1L1, PKM, AGAP1, DNAJA1, CAPZA1, THBS1, PRKRIP1, TPM4, CENPE, CADM2, KMT2C, RPS8, PCDH17, PHF3, TNFRSF10B, RAB2A, PNISR, TTC28,
PCDH9, RPS27A, ZCCHC7, PSMA7, SGO2, ERBB4, RHEB, B4GALT5, CAMK2D, KHSRP, MPG, DEK, FTL, PRR11, KANK2, VPS13D, TANC2, MYL12A, PPHLN1, IGF2, HLA-B, SEPTIN10, SCLT1, TRPC4AP, PTBP3
